# CPC015 A549 24H-paclitaxel-10.0

Organism: Homo sapiens
Source: Enrichr library LINCS L1000 Chem Pert
Set type: genes differentially expressed after treatment with a drug or compound
Resource: https://clue.io/

Up-regulated or higher (63):
PPP2R5D, CCNB1, IL13RA1, NEU2, INF2, P4HA2, ZNHIT1, IVD, NBR1, PPP1R14B, ING1, MPP3, AKAP13, OLFML2B, PRPF18, ZPBP, COPZ1, ACSF2, NPRL3, ZYX, MTMR7, GCAT, LPAL2, ZNF93, SH3BP5,
OXCT1, ABCF2, CDC40, IFRD1, PTPN21, LDB3, UBQLN2, ZSCAN12, MAP2K2, ZP2, PIK3R3, KCNJ14, ZZEF1, MEIS3P1, ZSCAN16, GPR153, DTNB, FGFR4, SOS2, IFT74, AAK1, ZRSR2, ZNF512B, ZNRF4, ACAA2,
EAPP, ANGPT2, TPI1, ZNF839, LRFN4, CYP51A1, ALG12, DAPK1, ZNF84, POLR1HASP, CYP2R1, HNRNPA3, TGFB2

Down-regulated or lower (90):
ANKRD12, B3GALT1, ATF4, DNAJC4, ARMH3, FLJ42627, ABCC3, ATP6V1D, CAPRIN1, CPNE6, CALR, CCDC144A, SLC25A46, TM9SF3, LSR, CLN3, CES3, ESR1, CRB1, POU3F2, UTP25, RRP8, GABRA4, GAPDH, CDT1,
CIB2, BNC2, SYPL1, FN1, CNOT4, GADD45A, USP14, CEP135, ITGBL1, ASPH, NAV2, LBR, ZWINT, DRD1, DSP, APMAP, GM2A, CCL5, AURKA, FLAD1, IQGAP1, CCDC25, ERGIC3, CHD3, CREB1,
PGM1, ELK4, TMEM230, IL1A, ZNF862, ALDH3B1, ARID5B, CDH15, BICC1, CASKIN2, PLS1, AMIGO2, ASCL1, GRB10, KRT12, GBP2, MYL9, CD7, IGFBP1, DNAH17, PTPRC, CNKSR1, RBM6, DMPK, MELK,
EP300, STMN1, ATP2A3, GALR1, CDC14B, GAR1, AKAP13, CCNC, B4GALT3, CD81, NOP14-AS1, CCL4, ERAL1, TOPBP1, GNG5
